Organism: Homo sapiens
Source: Harmonizome dataset LINCS L1000 CMAP Signatures of Differentially Expressed Genes for Small Molecules
Set type: small molecule perturbation
Association: gene-small molecule associations by differential expression of gene following small molecule perturbation
Measurement: gene expression by L1000 assay

Increased expression (115):
- ADM (adrenomedullin)
- EPAS1 (endothelial PAS domain protein 1)
- HSPB8 (heat shock protein family B (small) member 8)
- CLEC3B (C-type lectin domain family 3 member B)
- DNAJB1 (DnaJ heat shock protein family (Hsp40) member B1)
- ZIC1 (Zic family zinc finger 1)
- HBB (hemoglobin subunit beta)
- BTG3 (BTG anti-proliferation factor 3)
- CLIC4 (CLIC family member 4)
- RRAGD (Ras related GTP binding D)
- JUN (Jun proto-oncogene, AP-1 transcription factor subunit)
- HOPX (HOP homeobox)
- GULP1 (GULP PTB domain containing engulfment adaptor 1)
- HSPA5 (heat shock protein family A (Hsp70) member 5)
- SEZ6L2 (seizure related 6 homolog like 2)
- AKR1C2 (aldo-keto reductase family 1 member C2)
- MICAL2 (microtubule associated monooxygenase, calponin and LIM domain containing 2)
- CLDN10 (claudin 10)
- AHNAK2 (AHNAK nucleoprotein 2)
- MEIS2 (Meis homeobox 2)
- UFD1 (ubiquitin recognition factor in ER associated degradation 1)
- MAN2A1 (mannosidase alpha class 2A member 1)
- PCSK1 (proprotein convertase subtilisin/kexin type 1)
- ASNS (asparagine synthetase (glutamine-hydrolyzing))
- SLC7A11 (solute carrier family 7 member 11)
- 1060P11.3
- NQO2 (N-ribosyldihydronicotinamide:quinone dehydrogenase 2)
- NEFL (neurofilament light chain)
- TFPI2 (tissue factor pathway inhibitor 2)
- PSAT1 (phosphoserine aminotransferase 1)
- DUSP1 (dual specificity phosphatase 1)
- CHGA (chromogranin A)
- LOC100505650
- GABARAPL1 (GABA type A receptor associated protein like 1)
- HMOX1 (heme oxygenase 1)
- PIR (pirin)
- ALDH3A2 (aldehyde dehydrogenase 3 family member A2)
- CD24 (CD24 molecule)
- MT1G (metallothionein 1G)
- TES (testin LIM domain protein)
- PSMD2 (proteasome 26S subunit ubiquitin receptor, non-ATPase 2)
- SEMA3C (semaphorin 3C)
- TUBB2A (tubulin beta 2A class IIa)
- TGFBI (transforming growth factor beta induced)
- MDFIC (MyoD family inhibitor domain containing)
- CD99 (CD99 molecule (Xg blood group))
- TCEAL9 (transcription elongation factor A like 9)
- PLIN2 (perilipin 2)
- STC2 (stanniocalcin 2)
- PPP1R3C (protein phosphatase 1 regulatory subunit 3C)
- AKR1C1 (aldo-keto reductase family 1 member C1)
- HSPH1 (heat shock protein family H (Hsp110) member 1)
- MSMO1 (methylsterol monooxygenase 1)
- EEF1A2 (eukaryotic translation elongation factor 1 alpha 2)
- INSM1 (INSM transcriptional repressor 1)
- MPZL2 (myelin protein zero like 2)
- HERPUD1 (homocysteine inducible ER protein with ubiquitin like domain 1)
- NEFH (neurofilament heavy chain)
- CAV1 (caveolin 1)
- STC1 (stanniocalcin 1)
- FOSL1 (FOS like 1, AP-1 transcription factor subunit)
- TMEM41B (transmembrane protein 41B)
- TDP2 (tyrosyl-DNA phosphodiesterase 2)
- COL6A2 (collagen type VI alpha 2 chain)
- AQP3 (aquaporin 3 (Gill blood group))
- CPE (carboxypeptidase E)
- SNAP25 (synaptosome associated protein 25)
- TFPI (tissue factor pathway inhibitor)
- SST (somatostatin)
- TUFT1 (tuftelin 1)
- PERP (p53 apoptosis effector related to PMP22)
- AQP1 (aquaporin 1 (Colton blood group))
- NIBAN1 (niban apoptosis regulator 1)
- SLC7A8 (solute carrier family 7 member 8)
- DDIT3 (DNA damage inducible transcript 3)
- IPO13 (importin 13)
- HSPA1A (heat shock protein family A (Hsp70) member 1A)
- CHGB (chromogranin B)
- CLU (clusterin)
- HSPA6 (heat shock protein family A (Hsp70) member 6)
- CLEC2B (C-type lectin domain family 2 member B)
- CDKN1A (cyclin dependent kinase inhibitor 1A)
- PTPRO (protein tyrosine phosphatase receptor type O)
- CPB1 (carboxypeptidase B1)
- P4HA2 (prolyl 4-hydroxylase subunit alpha 2)
- TNNT1 (troponin T1, slow skeletal type)
- ABHD4 (abhydrolase domain containing 4, N-acyl phospholipase B)
- DDIT4 (DNA damage inducible transcript 4)
- GJA1 (gap junction protein alpha 1)
- UBXN4 (UBX domain protein 4)
- BAG3 (BAG cochaperone 3)
- SERPINI1 (serpin family I member 1)
- H1-2 (H1.2 linker histone, cluster member)
- PSAP (prosaposin)
- SERPINH1 (serpin family H member 1)
- CD55 (CD55 molecule (Cromer blood group))
- BCAM (basal cell adhesion molecule (Lutheran blood group))
- DNAJB4 (DnaJ heat shock protein family (Hsp40) member B4)
- CYP1B1 (cytochrome P450 family 1 subfamily B member 1)
- SLC27A3 (solute carrier family 27 member 3)
- DPP4 (dipeptidyl peptidase 4)
- TRIM2 (tripartite motif containing 2)
- WIF1 (Wnt inhibitory factor 1)
- MAN1A1 (mannosidase alpha class 1A member 1)
- FASN (fatty acid synthase)
- CTH (cystathionine gamma-lyase)
- STAM (signal transducing adaptor molecule)
- EML1 (EMAP like 1)
- SCGB1D2 (secretoglobin family 1D member 2)
- SAT1 (spermidine/spermine N1-acetyltransferase 1)
- UCHL1 (ubiquitin C-terminal hydrolase L1)
- GADD45A (growth arrest and DNA damage inducible alpha)
- PAGE4 (PAGE family member 4)
- ATF3 (activating transcription factor 3)
- TRIB3 (tribbles pseudokinase 3)

Decreased expression (86):
- CYBA (cytochrome b-245 alpha chain)
- GAS1 (growth arrest specific 1)
- GALE (UDP-galactose-4-epimerase)
- PSMB8 (proteasome 20S subunit beta 8)
- IRS2 (insulin receptor substrate 2)
- ALOX5AP (arachidonate 5-lipoxygenase activating protein)
- CXCR4 (C-X-C motif chemokine receptor 4)
- PBX3 (PBX homeobox 3)
- NFKBIA (NFKB inhibitor alpha)
- BCL2 (BCL2 apoptosis regulator)
- FUT4 (fucosyltransferase 4)
- C7 (complement C7)
- ACTN1 (actinin alpha 1)
- PRKCB (protein kinase C beta)
- AKAP12 (A-kinase anchoring protein 12)
- MYB (MYB proto-oncogene, transcription factor)
- IKBKE (inhibitor of nuclear factor kappa B kinase subunit epsilon)
- TRIM14 (tripartite motif containing 14)
- CTSS (cathepsin S)
- PSRC1 (proline and serine rich coiled-coil 1)
- LPL (lipoprotein lipase)
- UBL3 (ubiquitin like 3)
- TRIM13 (tripartite motif containing 13)
- TLE1 (TLE family member 1, transcriptional corepressor)
- CLMN (calmin)
- PTK2B (protein tyrosine kinase 2 beta)
- SORL1 (sortilin related receptor 1)
- MS4A1 (membrane spanning 4-domains A1)
- KCTD12 (potassium channel tetramerization domain containing 12)
- PRKCD (protein kinase C delta)
- PCYOX1L (prenylcysteine oxidase 1 like)
- CYBB (cytochrome b-245 beta chain)
- SMAD3 (SMAD family member 3)
- TNS3 (tensin 3)
- PTPN6 (protein tyrosine phosphatase non-receptor type 6)
- CSTA (cystatin A)
- TGFBR2 (transforming growth factor beta receptor 2)
- ABAT (4-aminobutyrate aminotransferase)
- GPX2 (glutathione peroxidase 2)
- RXYLT1 (ribitol xylosyltransferase 1)
- SOX9 (SRY-box transcription factor 9)
- TRIB2 (tribbles pseudokinase 2)
- CLEC11A (C-type lectin domain containing 11A)
- CCND3 (cyclin D3)
- BIK (BCL2 interacting killer)
- NREP (neuronal regeneration related protein)
- ANXA3 (annexin A3)
- FAM216A (family with sequence similarity 216 member A)
- RFX5 (regulatory factor X5)
- MYC (MYC proto-oncogene, bHLH transcription factor)
- IGHM (immunoglobulin heavy constant mu)
- PLEKHB1 (pleckstrin homology domain containing B1)
- CA2 (carbonic anhydrase 2)
- TNFSF13 (TNF superfamily member 13)
- SMCO4 (single-pass membrane protein with coiled-coil domains 4)
- RAC2 (Rac family small GTPase 2)
- CSGALNACT1 (chondroitin sulfate N-acetylgalactosaminyltransferase 1)
- S100A9 (S100 calcium binding protein A9)
- PLAC8 (placenta associated 8)
- CSK (C-terminal Src kinase)
- TBC1D1 (TBC1 domain family member 1)
- CSF2RB (colony stimulating factor 2 receptor subunit beta)
- PRKAR2B (protein kinase cAMP-dependent type II regulatory subunit beta)
- HOXA10 (homeobox A10)
- MTSS1 (MTSS I-BAR domain containing 1)
- DUSP6 (dual specificity phosphatase 6)
- ADGRE5 (adhesion G protein-coupled receptor E5)
- SLC2A6 (solute carrier family 2 member 6)
- PIP4K2B (phosphatidylinositol-5-phosphate 4-kinase type 2 beta)
- AP1S2 (adaptor related protein complex 1 subunit sigma 2)
- BANK1 (B cell scaffold protein with ankyrin repeats 1)
- LCP2 (lymphocyte cytosolic protein 2)
- GPX1 (glutathione peroxidase 1)
- LGALS3BP (galectin 3 binding protein)
- IKZF1 (IKAROS family zinc finger 1)
- SLC39A4 (solute carrier family 39 member 4)
- JADE2 (jade family PHD finger 2)
- PLEK (pleckstrin)
- KMO (kynurenine 3-monooxygenase)
- AZU1 (azurocidin 1)
- CTSG (cathepsin G)
- CPVL (carboxypeptidase vitellogenic like)
- KLF4 (KLF transcription factor 4)
- ANKRD10 (ankyrin repeat domain 10)
- TCL1A (TCL1 family AKT coactivator A)
- LRIG1 (leucine rich repeats and immunoglobulin like domains 1)

Gene list: BRD-K88510285_B675700.cdx_THP1_6.0_h_0.04_um
